Gene list: BRD-M86331534_BJM-ctd2-9_MCF7_6.0_h_10.0_um
Species: Homo sapiens
Database: Harmonizome dataset LINCS L1000 CMAP Signatures of Differentially Expressed Genes for Small Molecules
Set type: small molecule perturbation
Association: gene-small molecule associations by differential expression of gene following small molecule perturbation
Measurement: gene expression by L1000 assay

Increased expression (142):
ZBED2 DSC2 KRT23 FHL2 PLAUR KRT15 GEM PSAT1 RIPK2 INPP1 GPR87 EREG PLPP2 SIK1 CTH FDXR BMP7 PHLDA2 PCK2 TRIB3 DUSP1 PERP ID1 KRT7 SFRP1
ASNS KDM3A BIRC3 ZMAT3 AREG BTG3 HMOX1 PPP1R15A DDX3Y KDM5D COL9A3 NFKBIA LAMB3 CD46 NAMPT AARS1 RRAD PHLDA1 TIGAR RND3 PMAIP1 GABARAPL1 INSIG1 STK17A DNAJB2
ATF3 OAS1 DDR1 TAP1 SESN1 OPN3 BTG2 MTA1 SERPINB5 EIF1AY RIOK3 LMNA PELI1 LDLR TSC22D3 APOBEC3B TNFRSF10B TPD52 GADD45A CHAC1 CD24 PHLDA3 DDB2 SHMT2 UPP1
MKNK2 FGFBP1 SLC7A11 STC2 PLK2 MOSPD1 JAG1 TRIM22 DUSP4 MARS1 AKR1B10 CDKN1A IER5 VLDLR EIF1 FOSB 1060P11.3 DDIT3 ATF4 HLA-G DENND2D SAT1 DUSP5 IER3 SLC3A2
RELB AMIGO2 CAPN2 ABHD4 CBS KRT17 SPAG1 ANKRD10 IFRD1 HLA-B PSAP FOSL1 KRT18 TUFT1 HBEGF RPS4Y1 DRAM1 TGFA FAS DDIT4 NFIL3 HSPA6 LYST NOTCH1 SLC1A4
YBX3 SLC2A6 WARS1 VEGFA AMOTL2 CADM1 SYNGR3 OGT PDGFA NAV2 ANXA3 EPHA2 BTG1 GLS KHDC4 F11R TARS1

Decreased expression (73):
DAB2, SLC15A2, JMJD6, CA12, EIF5A, EMP2, NR2F2, HMMR, SPDEF, KIF14, CBR3, KIF20A, CCNA2, NFIB, PTGIS, XIST, ARHGDIB, PUDP, H2AX, PEX11A, SLC44A4, SRSF6, SAMSN1, CDC25A, GINS2,
RPS11, CENPA, RRM2, GTSE1, AURKA, ANPEP, LMNB1, GMFG, ATP6V0E1, HSPA8, CANT1, NME4, MFAP5, CP, CCNF, TCN1, RARRES1, KCTD12, FCGBP, IQGAP2, B3GNT1, NCAPH, SRGN, ERG, CD14,
PRDX2, DLGAP5, CDCA8, TFPI, GJA1, TARP, BIRC5, C3, EIF1AX, LAPTM5, S100A8, FOLR1, ALCAM, GFUS, BAG3, PLK1, TFF1, WFS1, H4C3, S100A9, ESR1, MCM10, MKI67
